BRD-K54256913_MK-1775_MCF7_24_h_3.33_um
Homo sapiens, Harmonizome dataset LINCS L1000 CMAP Signatures of Differentially Expressed Genes for Small Molecules

Set type: small molecule perturbation
Association: gene-small molecule associations by differential expression of gene following small molecule perturbation
Measurement: gene expression by L1000 assay

Increased expression (52):
1060P11.3, ABCC3, ACSF2, AGTR1, ALDH1A3, AMIGO2, ANPEP, ANXA2, APOD, CD14, CDKN1A, CHGB, CLU, CXCL13, DDB2, DDIT4, DDX3Y, DKK1, DLK1, DNAJC12, EIF1AY, FDXR, FOSL1, GRIA2, H1-2,
H2AC6, H2BC12, H2BC12L, H2BC5, HMOX1, HOMER2, IRS1, LUC7L3, MEG3, MEIS1, MIR22HG, NELL2, NT5E, PEG3, PIK3R1, PSD3, RAB40B, RAMP1, RARRES1, RGCC, RPS27L, RPS4Y1, SERPINA5, TIMP1, TNFRSF10B,
TPM2, ZMAT3

Decreased expression (27):
ATAD2, BACE2, BARD1, BEX1, BMP2, CCNE2, CDCA4, CENPU, CXCL14, EIF5, ENO1, GINS2, GPC3, IGKC, IGL, MELK, MFAP2, PDZK1IP1, PEG10, PLBD1, POLE2, PPP1R3C, RFC2, TMPO, TYRP1,
VGLL4, XIST
